Set: Revealed High-Dimensional Mass Cytometry GSE146447 3
Species: Homo sapiens
Database: Enrichr library RNAseq Automatic GEO Signatures Human
Study: GSE146447
Set type: genes differentially expressed between conditions of a GEO RNA-seq study

Up-regulated or higher (250):
PRAF2, UBE2N, GTF3C6, LY86, NCALD, NACA4P, PLAC8, HEPACAM, NPC2, C8orf82, SRC, PNKD, IRF2BPL, NFKBIE, RP11-217O12.1, RNF168, S1PR4, FES, MT-ND3, STING1, TTC28, TFEC, ATP5MJ, CPVL, GM2A,
RPL35A, NEUROD2, IRAK1, NME3, NDUFA2, FCGRT, STX12, NOP10, SERF2, YWHAH, EFNA5, POLD4, PNPLA2, GPM6A, FBP1, CD1D, DUS1L, CNNM2, HLA-DPB1, PLEKHA3, RPLP1, LITAF, FCN1, MAPK3, RPL36AL,
KLLN, MYO10, CASKIN1, C1QA, CD93, NSMF, MSR1, NCF1, POLR2L, SACK1A, CTSA, PTAFR, HMGN3, ZNF688, C1QB, CST3, RPL37A, TPI1, RP11-113I24.1, ELOB, SELENOH, PLB1, BLOC1S1, GMFG, UBE2D2,
LIMD2, CDA, GLMP, CARD16, LSM4, ARID5A, PLEKHM2, NDUFA1, PPP1CC, MRPL51, GPX1, UQCRB, CREBL2, UBE2V1, MIEN1, CTD-2192J16.22, ZNF121, ZDHHC18, LY6E, GCA, ARPIN-AP3S2, MZT2B, NEDD4L, TRAPPC5, SLITRK5,
ANKRD30BL, VPS37C, RDH11, UBE2D1, SHOX, GABARAP, RPS6KA6, RTN1, TNFSF12, GMFB, YPEL3, MCMDC2, APOL3, TLE5, NUDT22, HCCS, ARLN, MRPS21, PLBD1, DEF8, PCDH9, RPS14, UQCRQ, SDC3, ZNF467,
FGF23, TIMM8B, HVCN1, RPL37, ZNF414, RAB34, TNFAIP2, GUSB, PSMA4, TNFSF13B, SOX11, CIMAP1B, ANKRD19P, NMD3, RPL17-C18orf32, NUTF2, RAB12, LPAR4, SLC25A11, APRT, CFP, RNF181, ZNF302, SNX21, MTMR11,
IER5L, HDAC10, C1orf162, STAG2, ATP5MC3, COXFA4, POLR2J, SLC52A2, HLA-DQA2, HSBP1, PET100, DHRS4, TRMT112, TOMM7, RPS28, ATP6V0E1, S100A8, DPPA4, PRADC1, CSF3R, TMEM258, GASK1B, INO80B, ANAPC11, AP2S1,
MARCO, NDUFB4, HLA-DPA1, RUSC2, ALKBH7, MLLT3, ITGAM, MYCL, OSCAR, FOXP1, LRRC69, GREM1, OXA1L, TMA7, CD63, UQCRFS1, DGAT1, CAPNS1, TCN2, EPB41L2, HCST, TAF10, PLTP, SORBS3, SINHCAFP3,
POLR2F, PGP, ATG9A, JAML, STAC3, AP1S2, AC007192.4, MNDA, EVI2A, PDGFA, ZNF385A, BRK1, SELL, RNASEK-C17orf49, SEMA4A, VAMP5, S100A9, RO60, SQSTM1, CTSD, EMP3, CSTA, NDUFA3, DNAJC4, ARHGAP18,
ECE1, CD47, RNASEH2C, PSME2, NIBAN2, PRR13, LCMT2, FUCA1, NCEH1, COX7A2, IFITM3, ASCL2, CYCS, CXCL14, EIF5AL1, SEM1, UQCR11, COX5A, RAD9A, ATAD3C, P2RY11, ECHS1, LRRCC1, ARHGEF10L, MARVELD2

Down-regulated or lower (250):
DNM1P47 ZNF713 C2orf92 ZNF292 BAIAP2L1 KMT2C NIBAN3 SLC60A2 CARINH MSS51 AC096921.2 OGA TUT4 SLC12A5 PPP1R12B AC096949.1 ZNF805 POU5F2 CRYZL1 ANKS3 NBPF10 THADA SRRM4 ANKRD44 SPDYE1
STON1 NUPR1 XRCC3 DLEU1 EEF1DP3 HECTD4 DET1 MDN1 TYRO3P ZNF415P1 PDPK2P SCART1 MYO9A STXBP5 RP5-966M1.6 BTBD19 WDR17 SMG1P7 GPSM2 L2HGDH RPGR RP11-1264N5.1 DCDC2B HIVEP1 PM20D2
NBPF20 UBN2 KAT6B SLC35D4 RBPMS NEB ERP27 RP11-34E5.4 PKD2L2 PPIAL4G LRIG2 RP11-668G10.2 RBBP4P2 RANBP17 MCC UBR4 DGKE LMBR1 TPTEP1 GDAP2 ICA1L FIBCD1 SH3PXD2A PAXIP1 TAS2R30
MYLK3 RP11-974F13.5 PLEKHM3 RALGAPA1 RGPD5 RP11-10L12.2 CEP295NL NFAT5 NBEAL1 HEATR5B C2CD3 LRRC37A2 YES1P1 AC002543.2 SLC38A9 USP34 PTPN13 AP000347.2 CC2D2A ZBTB43 LSAMP SACK1G DACT3 CHAF1B NIM1K
BCLAF3 HELZ RP11-1070B7.3 ZBTB37 PTPN4 CDK5RAP1 CCDC17 NME9 CTD-2207O23.10 HERC2 PCNX4 C8orf44-SGK3 FUT8 KRT18P5 RP11-631M6.2 NANOGP4 GK5 FAM168A MLYCD USF3 ARL17B NPIPB5 RP11-894J14.5 MECOM RBMS1P1
MPV17L VDAC1P8 AAK1 DNAI4 CFAP74 CHD5 FNDC9 APOA2 OXNAD1 CDH8 CROCCP3 ATP5PDP4 CHD7 ANAPC1 AFG2A RP11-458D21.5 TNRC6B WDFY3 FARP1 ERO1B CELF4 FHIP1A TMEM78 ORC6 MYCBP2
NKTR LDHAP2 HERC1 AL358113.1 ASH1L NOTCH2NLA CEP83 RP11-102M11.1 MYH11 VPS13D RGPD8 TMPPE DIS3L2 AC009022.1 RP11-814E24.1 L3MBTL1 RP11-226E21.4 INSYN2B AC009302.2 LRRC37A4P FHAD1 SPDYE16 NBPF9 CD6 LA16C-431H6.6
ZNF439 ENAH ELN RP11-192H23.4 CRIPAK PLPP2 RP11-631M6.3 RP11-162A12.3 UBAP1L TRIM71 INTS7 RGS17P1 TMTC4 NPHP3 BIRC6 CFAP70 PITPNM3 NF1 PRKDC POC1B-GALNT4 HSP90AB4P SMG1 HMGB3P9 LRBA RP11-124L9.1
PODXL GPHN BORCS5 KMT2A NPIPB4 TTC23 AGO2 RP11-603B24.1 IGLON5 YJEFN3 EPG5 APPL2 INO80D NECTIN2 KCNJ13 ZCWPW1 CSTPP1 METTL21A NMT2 KRT18P31 CXCR6 ERC1 NAP1L4P1 TRIM59 ZC3H10
MON2 ANKRD36 B3GALT2 FAN1 CMBL MACF1 RP11-98J23.1 PLAC9 TSSC2 ASPHD1 OCLN RP1-261D10.1 C5orf58 SMG1P3 SYTL5 PDE1B PLEKHH3 RP11-347C12.1 RP11-139K1.2 DOP1A FDPSP3 DHODH ALMS1 AC092881.1 ZNF460
